atropine oxide-2054
Homo sapiens, Harmonizome dataset CMAP Signatures of Differentially Expressed Genes for Small Molecules

Set type: small molecule perturbation
Association: gene-small molecule associations by differential expression of gene following small molecule perturbation
Measurement: gene expression by microarray

Increased expression (98):
ABCC3, ABHD17B, ABI3BP, ADH6, AFG2B, ALPK1, ARHGEF11, ARNT, BGLAP, BTG2, CACNG4, CELSR2, CLDN17, CNOT1, CSF1, DEPP1, DHX57, DOHH, DUS2, EDRF1, EFNA3, ENTPD7, ERN2, FBXO21, FKBP8,
GFER, GLB1L2, GPR3, GSK3A, HAPLN1, HDGFL3, HLA-DPA1, HOOK1, HOXB5, IFI6, IGF1R, IL15, KDM4C, KIDINS220, KLF3, KYNU, LRCH4, LRFN3, LRP6, MAP3K20, MIIP, MYRF, NCKIPSD, NUS1P3, OGDHL,
PCDH9, PDGFRA, PHC1, PLXNB3, POLR1HASP, PPP1R7, PTGES, PTP4A3, PTPN18, RAB11FIP3, RAPGEF5, RASAL2, REEP1, RIF1, RWDD2A, S1PR1, SFI1, SLC17A2, SLCO1B1, SPHK2, SRD5A3, SSBP3, SUGP1, TAF6L, TBC1D4,
TEX261, THBS3, TJP3, TLN2, TNS2, TOP3A, TOR4A, TRPV1, TSNAXIP1, TSPAN12, TTC38, TXLNG, USP46, USP48, VAMP2, WDFY3, ZBTB39, ZFP30, ZMYM6, ZNF137P, ZNF510, ZNF710, ZNF93

Decreased expression (99):
POLR3D, TINAGL1, NME3, ZNF322P1, MAFG, AGO3, CTAGE9, SIX1, ERF, PEX26, PLCG2, SLC9D1, PECR, PDK1, EDC3, THOC1, TTBK2, PFDN1, DNAL4, NCS1, BICRA, AARSD1, AKIP1, ANG, ADCY6,
PRKAB2, SCYL2, TRAPPC6A, METTL25B, FICD, TGFBRAP1, HOXB13, LAGE3, WWC2, GPALPP1, PAFAH1B2, RNF170, UBE2O, KDM5C, WDR91, PAQR6, HIRA, NPDC1, AHDC1, IL32, AKTIP, UNKL, EGF, TNFRSF14, PIM2,
UBQLN4, ZNF394, NR1D2, GNE, BCAS3, PMF1, ICE2, KYAT1, MFGE8, ATP6V0D1, RNF25, GATAD2A, PAQR4, QTRT1, ACOX2, TNNI3, ATOX1, TMEM260, TUBA3C, ULBP2, SUZ12P1, DNAJB14, CDIP1, RAB33B, P3H4,
OAS3, ECI1, LYPLA2P1, NOL12, AP4M1, NEAT1, ARRB2, CUEDC1, PPP4R3B, TNFSF13, CTNNBL1, EVPL, CLCN5, TBC1D12, BRAF, HINFP, CHPF, UNC119, RETSAT, DTWD1, DNAJC3, ADAMTS3, GARRE1, PLEKHA6
